Gene list: GSE57871 8 V 12 VORINOSTAT HUMAN
Species: Homo sapiens
Database: Enrichr library RummaGEO DrugPerturbations 2025
Study: GSE57871
Set type: genes differentially expressed after treatment with a drug or compound
Resource: https://rummageo.com/

Up-regulated or higher (919):
MYLIP, MPC2, POLH, SH3RF2, EGFL7, SLIT2, AP2A1, TAGLN2, PLA2G4A, GABARAPL2, PMM1, HSD17B10, KLC3, CPT2, TMEM45A, MEGF9, ITM2B, FANK1, DYRK3, AFTPH, SLC60A2, STARD3NL, UNC5B, SPAG1, TENM3,
EIF4E3, PSMD3, SAMHD1, SLC4A8, SEC11C, JUP, USP35, MINPP1, GTF2B, PLTP, SMIM1, IFI6, HLA-E, FAM91A1, GRK4, RPS6KC1, SGMS1, RHOC, C19orf53, UCP2, CCNYL1, APLP2, CNGA1, C12orf75, IDH1,
GOLGA7B, LMTK2, ASMTL, RGS9BP, ALDH6A1, HLA-DRA, TRAFD1, SERINC3, OAZ2, CGN, EDEM3, GLIPR2, UGP2, GPR155, REEP6, GDE1, MYZAP, DPM1, ANXA5, VPS53, ESYT1, ELL2, CALR, IRF6, NRDC,
FABP4, TC2N, KLHL28, ARRDC4, EYA1, HTR3A, FBXO3, SLC7A8, PLEKHF2, MTRF1L, TM9SF2, NHERF1, HIF1AN, PRIM2, SRP54, ATP6V1E1, CDKN2D, GOLM2, TUBB2A, CYB5R3, CLBA1, VPS45, ABCD2, EFHC1, SEPTIN4,
TMEM107, MAN2B1, GARIN1B, ADIPOR1, FUCA1, SNPH, DSTN, ATP6V1B2, SYS1, SNX29, EXT1, NDUFA8, RPS6KB2, CYLD, NCALD, MAN2B2, ENPP5, WRAP53, SEMA6A, SFTPA2, AZGP1, AP1B1, ELP4, KLHDC10, SCGB1D1,
GOLGA8M, KCTD21, PI4K2A, HDAC11, PPP2CB, SEC14L2, WDR26, ELMO2, ALAD, VAT1, HSDL2, DCTN2, ITM2C, HEBP1, HLTF, PSMB9, OS9, SGPP1, CA8, PARM1, RNF144B, ATG4A, CYTH1, ULK4, RETSAT,
VPS33B, CLTB, LMCD1, TMOD2, KCTD17, ARHGAP9, RNF167, TTBK2, SFR1, TBC1D7, SCN7A, GIPC1, CXXC1, ATP6V1H, RAB3IP, CYP39A1, PLRG1, MSRB1, LRRC28, PRADC1, CD40, TMEM41B, GOLGA8R, ATP1A3, SLC25A4,
PRSS3, STK17A, ARHGDIB, ST6GALNAC3, NGFR, PCYOX1, SLC31A2, TMEM184B, STMN4, CKB, NPTN, TMEM191C, PDLIM3, IKBIP, TANGO2, PCYT1A, NUCB2, PTGES2, FLNB, GAPDH, CAB39, COPB1, TPMT, RRM2B, STXBP1,
MFGE8, LHFPL6, LPCAT2, ABTB3, BORCS5, COL4A4, WIPI1, CTSB, PRKCA, EIF4EBP2, PHKG2, GPS2, SERINC1, NXPE3, PTK2B, ERC2, TMEM255B, CHMP1B, SLC25A23, CAPN5, RGS5, STC1, CNTN1, UBE2A, SMAP2,
PKM, SIRT2, ZER1, SYAP1, SMIM14, CLU, RSU1, DRC10, GMPR2, TBXA2R, ATP6AP1, SUN1, LIN7A, PSMD8, ZCCHC17, TSPAN13, SLC46A3, LIFR, DNAJC1, MED8, SH3BGRL2, GNAI2, SPNS2, DNM3, ZNF557,
ACSL3, SERPINB5, CCNK, FAM219A, ABHD3, RAB4B, GLCE, FN1, S100A11, EPB41L5, ENPP4, ATF6, PITRM1, IDH3A, ATP6V1D, RABGAP1L, AREG, GMPR, CREB3L4, EXOC1, RSPH14, DCPH1, ACSF2, MNAT1, SERPINE2,
RND1, FAM8A1, CRIP2, MGST3, HYCC1, TPM1, PCSK5, POLR3GL, HCFC2, IFT52, ACADSB, PLCXD2, CLCN3, SEC22B, HLA-B, MAPRE2, CTSD, MFSD12, DAGLB, LGMN, GCA, MYORG, WNT9A, HSPA5, SNAP29,
CLEC16A, SHC1, PIGN, MAPRE3, MGAT4A, ERO1B, DAPK3, TTC23, ETFBKMT, ITPR2, SLC12A4, TCAF2, VMP1, FAM131A, CDPF1, TTC21A, PAIP2B, VPS39, NUCB1, TMEM25, SELENOK, FRMD6, CDS2, ARG2, LIN37,
AQP3, MYL6, DIRAS3, PSMD4, NPC1, ALS2, LRRC49, SKAP2, DES, TMEM59, TXNDC16, OSBPL9, MIA3, L1CAM, ILK, DCTN3, ARPC2, HACE1, SECISBP2L, ZNF559, STIMATE, USB1, CAPZB, TSPYL1, RMC1,
MICU1, LTA4H, DBT, IFT25, COL5A2, LAMP3, CARD19, LAMC2, PEX19, MEF2C, KIF20B, RNF11, RADX, WDR44, ACADVL, NEDD4L, PPM1J, WDR47, RAP2A, EPS15, NOMO1, OCIAD2, NQO2, UFD1, SGK1,
C6orf89, NATD1, KIAA0513, CACNA1G, MOCS2, SQSTM1, ALDOC, ADAM10, HMG20B, ENPP2, C12orf60, CDON, RIOK3, PGM2L1, ASAP3, NOSIP, TDRKH, IL1RN, OAT, IFT172, SPATA17, STX11, IFI27L2, TTC1, STX7,
PAPSS2, NEO1, NOTCH2NLB, VRK3, RAB11A, SAMD9, IFT88, ZDHHC12, PPP6C, KRT19, PLCG2, ASCC2, NECAP1, PAG1, MEIS3, UBE2L6, CETN2, ESAM, CXCR1, POLG2, SLC38A9, PTGES3L, SLC39A2, STAT3, DDX50,
TAF13, RAB10, CKS2, NUDT6, TMEM92, SYT5, VAMP1, BLVRA, WDR11, SQOR, TINCR, PCSK7, PTHLH, CCSER2, TUBA4A, LAMP2, NUDT19, SEMA3C, PLK3, S100A10, ALDH2, DNAI3, COL4A5, VPS26A, PDZD2,
RAB3B, FBH1, TUBB4A, TSNAX, TDRD7, CALU, FAM107B, IGBP1, CADM4, RNF182, ABCA5, ETNK2, SLC38A1, TMEM205, P2RY2, WFS1, LAPTM4A, TNFSF9, RASSF6, DAAM1, MAOA, NAGA, FA2H, DHX40, PAX5,
CEND1, SSBP2, TNFRSF11A, ITGAV, TPRG1L, UBL4A, UBE2B, CDKL5, KIDINS220, MBOAT2, CALCOCO2, OPTN, GLRX, ARMH4, COTL1, RNF181, ANKRD13A, COG5, YIPF1, AGTPBP1, ERP44, TOR1AIP2, PDLIM1, SNX2, AHCYL2,
IMPA1, ATP10D, CCDC160, ATP13A2, ZNF547, PRKAA2, CCM2L, TRAPPC1, MAN1A1, RBKS, HPSE, DMBT1, SORT1, OSTM1, CATSPERQ, STXBP4, LAMB3, UBB, NAPSA, CD9, UBC, PDE6D, CCN2, PPP2R3A, CCDC80,
INPP5K, TRAPPC3, MRO, REPS2, PSMD2, TMEM50A, WNT4, SLC22A4, PLEKHM1, ETHE1, NPHP1, TPM2, PLD3, SDCBP, CYFIP2, ARHGAP26, ZMAT5, EXOC8, SMPD1, SLC25A51, RTN3, ABCD3, SCML1, PCMT1, ARL15,
TINAGL1, EPHB3, AAGAB, LMBR1L, SCPEP1, YPEL5, RCAN1, PPM1L, PSMB7, LYPD3, YIPF5, ARF4, RRAGA, TPI1, HLA-A, PIERCE1, NME5, NME7, TIAM2, DNAJB11, AAMDC, CCS, ABHD17A, IFT57, MAP1LC3B,
HOMER2, PGK1, GABARAPL1, PLEKHB2, PRDX5, CYB5R1, PSMB6, CLMN, SLC26A6, PNPLA8, GABRQ, MVP, RTN2, LPCAT3, KRT8, SESN1, SEL1L, PTGR1, TSC22D2, TEX19, HPCAL1, ETFDH, FKBP1A, YPEL2, NRBF2,
EFNB2, DAD1, ULBP3, PPP1R14C, DISP2, PDZD11, SNTA1, TMEM63C, ACOT8, CALM3, SERPINB9, MLF1, MSRB3, YKT6, XPR1, TUBA1A, CPEB4, SLC30A3, ACO1, ABTB2, FTL, BCL10, PTGES, CREG1, NAT8,
IFT22, CYRIA, CERS6, PSMB3, JPT1, TMCC2, AP2S1, DHRS1, MYO1F, ABCD1, LDLR, EMC3, CHST11, JAK1, ADAM15, GSN, SEC13, ACO2, GPR107, MTM1, VPS72, KIF12, TUFT1, ATP6V1F, ZFAND5,
AKR1B10, ZMIZ2, CIMAP3, SHOC2, LAMA4, ALKBH6, MAPK8, OSTF1, ETFB, GDI1, OASL, MYO6, TAB3, TBC1D19, TAX1BP1, RAB1A, TM7SF2, IFT20, PNPLA2, RNF128, NMRK1, TOM1L2, CLSTN3, RNF24, BLVRB,
COBL, FLNA, CRAT, USP15, COPS6, C1orf116, BSCL2, CDKN2B, EVI5L, HEYL, MPP2, PPP1R10, OSCP1, CD82, KATNAL1, ACOX2, TMEM50B, STK24, PEX16, RNF26, KIAA0319, FRG1, UGT8, RIMS3, GALK2,
AMN1, SUOX, NDRG4, P4HB, COPE, METAP2, ULBP2, SH3BGRL3, GFM2, ATP6V0A1, VWA5A, HADHB, ECM1, SLC25A20, ATP6V0E2, ATP6AP2, CPM, ATP6V1A, ARMCX3, ABCB9, PRAG1, GRAMD1C, PFDN6, STX17, CHMP5,
RASSF4, EIF2B2, AKTIP, CALM1, CIAO2B, SLC16A13, FBXO2, CLIC3, PLS1, BCAS4, SRFBP1, IGSF8, TNNI3, UBL3, GNLY, HDAC3, PINK1, SREBF1, IFIT1, LRRC20, PLAAT3, FSCN1, ARMC9, ARL6IP1, HPS3,
ZNF277, HADHA, GPN3, GINM1, NAP1L5, NAGK, TTLL7, LGALS1, LY96, ATF3, ZNF654, TM2D3, RNF103, CYSTM1, IL31RA, WDTC1, PLPP1, MCOLN1, CTSA, AMZ2, ELOVL3, SUPT4H1, ADAM9, ERG28, IDS,
ACTR6, MPZL3, ANO10, ABHD2, SWI5, PIGS, TNFRSF10B, CHRNB1, TMEM14A, PMEL, DENND3, DHDH, SNAP23, OSER1, QSOX1, VIPAS39, CCDC68, PHOSPHO1, TMCO1, WDR91, ANKRD42, IPO13, DMAP1, MED20, HPCAL4,
TMEM139, TLCD4, COX6A1, EHHADH, WDR5B, SEC22A, ZNRD2, MEAK7, HEATR5A, STMN2, MSX2, ABCF3, CRYM, LDHD, CD47, TOX4, PRKAR2B, DHDDS, DIABLO, LCMT1, PMAIP1, CNGB1, DPCD, PXMP4, CHORDC1,
ALDH4A1, TP53INP1, PRDX1, CCND3, CITED2, SEPTIN6, BMAL1, CYSRT1, NCAM1, SERPINI1, TOR1B, SGTB, UBXN1, AMDHD1, GRK5, PSD3, PDZD7, SRXN1, ENTPD2, MMEL1, SESN3, ACTR10, ISG15, SCAP, HLA-DQB2,
TPRX2, POLD4, YIF1B, EXT2, TPM3, UBL7, ABCB1, NRBP1, SLFN5, GSTM4, RASSF8, FZR1, IFI30, SLC2A3, MARCHF2, FYN, TRAPPC6B, MIMS2, POLR2J, FAM220A, STRIP2, CYP2R1, TENT5B, UBE4A, CASP7,
GADD45A, TUSC2, DYNC2H1, KHK, C20orf144, SLC38A3, ORMDL3, MFSD11, STX12, CNRIP1, CHMP2A, BBS9, CLPTM1, KREMEN1, NUMB, MICA, GRAMD2B, ATP6V0D1, PPP2R5B, CDK5, AK1, CCDC47, GOLGA7, ELAPOR1, KLHL7,
CPNE4, GNS, COL5A3, CXADR, KCTD16, PRPF18, CIB1, TRIM3, MAPK8IP1, CCDC126, PIP4K2A, SLC9A1, TCHH, PLXNA3, ARL3, HSP90B1, GLYAT, CAP1, KIFAP3

Down-regulated or lower (892):
AATF, ABHD14B, ABL1, ABLIM1, ACIN1, ACTL6A, ADCY8, ADGRA3, ADGRG6, ADNP, ADRA2C, AEBP2, AGAP3, AGO2, AGPAT3, AHRR, AK4, ALDH16A1, ALDH5A1, ALYREF, AMMECR1, AMPD3, ANK3, ANKRD27, ANKRD40,
ANKRD44, ANO1, ANP32A, ANP32B, ANXA3, AP2B1, APOBEC3G, ARHGAP1, ARHGAP18, ARHGAP21, ARHGAP23, ARHGAP4, ARID1A, ARID1B, ARID2, ARL6IP4, ARPC1B, ASAP1, ASPNAT, ASXL1, ATIC, ATN1, ATP11A, ATP9A, ATPAF1,
ATXN10, ATXN2L, ATXN7, AVEN, AXL, B3GALNT2, B4GALT2, B4GALT5, BARD1, BCAR1, BCL7A, BDH1, BEX3, BHLHA15, BID, BLTP2, BLTP3A, BMAL2, BOK, BORA, BRD1, BRI3BP, BRPF3, BTBD2, BTN2A1,
BUB1B-PAK6, BUD13, C10orf88, C11orf58, C11orf68, C1orf216, C1orf35, C1QBP, CAPN2, CAPRIN1, CARM1, CASD1, CBFB, CBX1, CBX6, CCAR1, CCAR2, CCDC117, CCDC149, CCDC6, CCDC74A, CCDC88C, CCND1, CCNE1, CCNL1,
CCT3, CCT4, CCT5, CDC42EP1, CDC42SE2, CDCA4, CDCA7, CDCA7L, CDK2AP1, CDK4, CDK5R1, CDKN2A, CDT1, CDX2, CEBPA, CEBPD, CELSR1, CENPV, CERS2, CFAP97, CFDP1, CFLAR, CHCHD4, CHD1L, CHD3,
CHDH, CHERP, CHRAC1, CHST14, CHST3, CKAP4, CKS1B, CMTM3, CMTM4, CNNM3, CNOT3, CNPY2, CNPY3, COCH, COLGALT1, CPNE2, CRACR2A, CREBBP, CRTC3, CSDE1, CSE1L, CTBP1, CTDNEP1, CTDSP1, CTNNB1,
CTPS2, CUEDC1, CUL4A, DARS1, DARS2, DAZAP1, DBN1, DCAF1, DCAF16, DCBLD2, DCPS, DCTD, DDAH1, DDX11, DDX18, DDX23, DDX39B, DDX54, DEK, DELE1, DENND11, DENND1B, DENND2D, DGKQ, DHRSX,
DIAPH1, DIS3L, DLG5, DMTN, DNAAF5, DNAJB12, DNAJC11, DNAJC14, DNAJC17, DNAJC5, DNAJC7, DNMT3A, DOCK1, DOT1L, DPEP3, DPP7, DTD1, DTX3L, DUS3L, DUSP9, DYRK1A, DYRK2, E2F1, E2F3, E2F8,
ECPAS, EEF1A2, EEF2KMT, EHBP1, EHF, EI24, EIF2AK2, EIF2S2, EIF2S3, EIF4B, EIF4G1, EIF5AL1, ELF4, ELFN2, ELOVL6, ELP6, EMB, ENOX2, ENTR1, EP400, EPCAM, EPDR1, EPOP, EPRS1, EREG,
ERLIN1, ERRFI1, ETV4, EVA1C, EWSR1, EXOSC10, EXOSC7, EXOSC8, FADS2, FAIM, FAM13A, FAM169A, FAM171A1, FAM216A, FAM3C, FANCA, FANCG, FANCI, FAR2, FBRSL1, FBXO17, FBXO4, FBXO41, FBXW4, FERMT1,
FIZ1, FJX1, FKBP2, FKBP4, FKBP5, FNBP4, FOSL1, FOXM1, FOXN2, FXN, FYTTD1, G3BP2, GALNT14, GART, GBE1, GLOD4, GMPS, GNAQ, GNB1, GNL3L, GNPDA1, GOLM1, GPATCH4, GPBP1L1, GPD2,
GRK2, GRPEL2, GTF2I, GTF2IRD1, GTF3C6, GUF1, H2AX, H2AZ1, HACL2, HCFC1, HDAC7, HDDC2, HDGF, HDHD5, HIGD2A, HMG20A, HMGB1, HMGB2, HMGB3, HMGN1, HMGN2, HNRNPA0, HNRNPA1, HNRNPA3, HNRNPC,
HNRNPD, HNRNPK, HNRNPL, HNRNPU, HNRNPUL1, HOMER3, HOXA10, HOXA11, HOXB7, HOXB8, HOXB9, HPRT1, HSP90AB1, HSPA9, HSPD1, HTR7, HYLS1, IARS1, ICOSLG, IFIT5, IFNGR2, IFRD2, IL27RA, ILF3, INPP5E,
INPPL1, INTS14, IPO5, IRS1, IRX4, ITGB5, ITPRIPL2, IVNS1ABP, JADE2, JRK, KAT2A, KAT6B, KBTBD11, KBTBD2, KCTD1, KCTD15, KCTD3, KDF1, KDM2B, KDSR, KEAP1, KHDRBS1, KHSRP, KIF15, KIF18B,
KIRREL1, KITLG, KLF16, KLHL23, KRR1, LARGE2, LARP1, LARS1, LATS1, LDHB, LIMD1, LIMD2, LIMK1, LIN52, LITAF, LMNB1, LMNB2, LPAR1, LPAR2, LPGAT1, LRFN4, LRIG3, LRRC41, LRRC61, LRRC8D,
LSM12, LSM6, LSM7, LTBR, LYN, LZIC, M1AP, MACROH2A2, MALL, MALT1, MAML1, MAP3K20, MAP3K6, MAP4K4, MAPK13, MAPKAPK5, MARK2, MARVELD1, MARVELD3, MAZ, MBNL1, MCCC2, MCM3, MCM5, MCM6,
MCM7, MCM9, MCMBP, MDC1, MDFI, MECP2, MED24, MEPCE, METTL8, MEX3A, MEX3C, MEX3D, MFAP2, MFHAS1, MGAT4B, MGRN1, MICALL1, MKX, MLKL, MLLT6, MLXIP, MMACHC, MPZL2, MRGBP, MRPL3,
MRPL48, MRPS18B, MRPS34, MRRF, MSI2, MSL1, MSL2, MTA3, MTBP, MTFP1, MTHFD1, MTHFD1L, MTHFD2, MTSS2, MYO19, MYO1D, MYO1E, MYO5C, MYOF, N4BP2, NACC1, NAE1, NANOS3, NAT10, NCBP2AS2,
NCBP3, NCOA3, NCS1, NDST1, NDUFA6, NDUFS6, NEIL2, NEIL3, NEK6, NEK8, NELFA, NFE2L2, NFIB, NFIX, NFKB1, NFKBIA, NHP2, NHSL1, NIPSNAP2, NME4, NMI, NOB1, NOL9, NOM1, NONO,
NOP14, NOP53, NPM1, NR1D1, NR2F1, NSD1, NSD2, NSMAF, NT5DC2, NTSR1, NUCKS1, NUDT1, NUDT21, NUDT3, NUP210, NUP54, NUP62, OCIAD1, OCRL, ODAD2, OSMR, OTUD4, P2RX5, P3H3, P3H4,
PAGR1, PAICS, PAIP1, PALB2, PALD1, PAN3, PARP14, PARVA, PARVB, PATZ1, PAXIP1, PBDC1, PCBP1, PCSK9, PDCD2L, PDCD7, PDE4B, PDF, PEBP1, PFKL, PGAM4, PGAM5, PGAP4, PHC2, PHF10,
PHF19, PHF2, PHKA1, PHLDB2, PHLPP2, PIM3, PITRM1, PKN2, PKN3, PKP3, PLAU, PLEKHG3, PLEKHJ1, PLK1, PLK4, PLOD3, PLP2, PLXNB2, PM20D2, PMEPA1, PMF1-BGLAP, PNISR, PNN, PNRC2, POGK,
POGLUT3, POLD3, POLR2D, POLR2M, POLR3C, POLR3D, POLR3E, POLR3G, POM121C, PON2, PPA2, PPAN-P2RY11, PPIH, PPIL2, PPP1R14B, PPP1R9A, PPP2R1A, PPP4R3A, PPRC1, PRDM4, PRG2, PRKAR1B, PRKX, PRMT1, PROSER1,
PROSER2, PRPF38B, PRR3, PRRC2A, PRRC2B, PSIP1, PSMD13, PTMA, PTPN18, PTPN2, PTPN9, PTPRF, PTPRG, PUM3, PUS7, PYGL, PYM1, QSER1, RAB15, RAB43, RAB8B, RABEP2, RABL6, RAD21, RAMP1,
RAN, RANBP1, RANGRF, RAP1GAP2, RAP2B, RASL10A, RASSF3, RAVER1, RBBP4, RBM10, RBM17, RBM39, RBM7, RBMX, RCC1, RCC1L, RCC2, RCN1, REPIN1, RGS19, RHOA, RHOBTB3, RIN3, RINL, RMI1,
RNF135, RNF166, RNF217, RNF38, RPIA, RPL6, RPL7L1, RPRD2, RPS10-NUDT3, RTKN, SACK1B, SACK1H, SAFB, SARS2, SAV1, SBNO2, SCARA3, SCMH1, SCRN1, SENP6, SEPHS1, SEPTIN8, SERPINH1, SET, SETD1B,
SETD7, SH2D4A, SH3BP2, SH3KBP1, SH3RF1, SHISA5, SHROOM1, SIAH1, SKI, SLC18B1, SLC1A3, SLC25A13, SLC25A15, SLC25A24, SLC25A6, SLC29A2, SLC35F2, SLC38A1, SLC38A5, SLC39A4, SLC43A3, SLC7A1, SLF2, SLTM, SMAD1,
SMAD2, SMAD4, SMAGP, SMARCA4, SMARCB1, SMARCC1, SMARCE1, SMC1A, SMC5, SMG9, SMIM44, SMOX, SMURF2, SMYD2, SNRPD2, SNUPN, SNX9, SOCS6, SORBS3, SORD, SP3, SPAG7, SPCS2, SPINDOC, SPOP,
SRC, SRCAP, SRRM1, SRRM2, SRSF4, SSRP1, ST6GAL1, STAG2, STING1, STIP1, STK35, STK39, STMN3, STRN4, STT3A, STX10, SUMO2, SUPT16H, SUSD1, SUSD2, SYDE1, SYK, SYMPK, SYNC, TACR1,
TAF15, TAF1D, TAF4B, TAF9B, TBC1D30, TBC1D9B, TBL1XR1, TCF25, TDG, TENT4A, TESMIN, TET3, TFAP4, TFCP2, TFDP1, TFR2, TGOLN2, THOC6, TIFA, TIGD5, TIMELESS, TIMM44, TIRAP, TJP2, TLE5,
TLK1, TLK2, TLNRD1, TMBIM4, TMEM121B, TMEM165, TMEM214, TMEM216, TMEM268, TMEM35B, TMEM51, TMEM94, TMEM97, TMPO, TMTC4, TNFRSF18, TNS3, TOM1L1, TOP1MT, TP53, TP73, TRAF3, TRAP1, TRIB3, TRIM14,
TRIM44, TRIM47, TRIM65, TRIM7, TRIP6, TRMU, TSEN34, TSR1, TTF2, TUBB, TUFM, TUG1, TULP3, TXNDC5, TYMS, TYRO3, TYW3, U2AF1, U2AF2, U2SURP, UBA2, UBA5, UBE2C, UBE2E1, UBE2G2,
UBE2J1, UBQLN2, UBTF, UCK2, UFC1, UGDH, UHRF1, ULK2, UNC13D, UNC93B1, UNG, URI1, USF2, USP13, USP22, USP37, USP39, VCAN, VDAC1, VGLL4, VHL, VPS37B, VPS4B, VPS51, VPS52,
VSIG10, WAC, WDR77, WDR81, WDR82, WDR90, WRNIP1, WSB2, WWOX, XBP1, XPOT, XRCC5, XRCC6, YAP1, YDJC, YLPM1, YWHAE, YWHAH, ZBED1, ZBED3, ZBED4, ZBTB2, ZBTB20, ZBTB35, ZBTB39,
ZC3H11A, ZC3H12C, ZC3H14, ZC3H7B, ZCCHC2, ZCCHC3, ZFHX4, ZFP36L2, ZFP64, ZIC2, ZIC5, ZMYM3, ZMYND11, ZMYND8, ZNF114, ZNF142, ZNF254, ZNF282, ZNF358, ZNF367, ZNF384, ZNF398, ZNF428, ZNF496, ZNF507,
ZNF532, ZNF618, ZNF629, ZNF638, ZNF644, ZNF689, ZNF704, ZNF710, ZNF74, ZNF740, ZNF746, ZNF768, ZNF777, ZNF783, ZNF84, ZRANB2, ZXDB
